Gene set: BRD-K30020243_-666_MCF7_6.0_h_10.0_um
Species: Homo sapiens
Database: Harmonizome dataset LINCS L1000 CMAP Signatures of Differentially Expressed Genes for Small Molecules
Set type: small molecule perturbation
Association: gene-small molecule associations by differential expression of gene following small molecule perturbation
Measurement: gene expression by L1000 assay

Increased expression (16):
CCL20 CD47 CD52 CLIC5 CSTA GOLGA8A GOLGA8B H1-2 HMGA1 MAOA PCSK5 PIK3CA RPS4Y1 SAT1 SERPINB9 SLC1A1

Decreased expression (19):
- APOD (apolipoprotein D)
- CCND1 (cyclin D1)
- CNPY3 (canopy FGF signaling regulator 3)
- COL4A2 (collagen type IV alpha 2 chain)
- DKK1 (dickkopf Wnt signaling pathway inhibitor 1)
- DNAJC12 (DnaJ heat shock protein family (Hsp40) member C12)
- GATA3 (GATA binding protein 3)
- HSPB8 (heat shock protein family B (small) member 8)
- IGF1R (insulin like growth factor 1 receptor)
- IGFBP4 (insulin like growth factor binding protein 4)
- KRT14 (keratin 14)
- KRT6B (keratin 6B)
- MARCKS (myristoylated alanine rich protein kinase C substrate)
- MLPH (melanophilin)
- PFN2 (profilin 2)
- PXDN (peroxidasin)
- TFF1 (trefoil factor 1)
- TMEM176B (transmembrane protein 176B)
- TTC39A (tetratricopeptide repeat domain 39A)
